# Cell-essential genes in KNS-60

Organism: Homo sapiens
Source: BioGRID ORCS
Library: Avana (CRISPRn, knockout, Cas9)
Format: Pool, negative selection
Genes scored: 17670
Analysis: CERES
Hit criterion: Score.2 (FDR) < 0.05
Study: Meyers RM (2017), PMID 29083409

To identify gene hits at an FDR < 0.05, ORCS estimated FDRs for the CERES Avana dataset using customized gold-standard positive and negative sets of genes. The custom positive set included genes essential in at least 90% of cell lines in both the CERES Avana dataset (PMID:29083409) and the 10 lines included in Bertomeu et al. (PMID:29038160). The custom negative set included genes essential in zero cell lines from one of the two datasets and in <=10% of the other dataset.

Hits (1726):
PSMB3 RPL23 PSMA6 PAFAH1B1 FARSB COPB1 TBC1D3C VCP CCT3 WDR43 POLR3A GINS2 SF1 PSMA1 SNRPF DHX37 YARS1 PHF5A PLK1 BUB3 LUC7L3 CHERP ETF1 EEF2 RPS11
PDRG1 POLR2J RPS20 ZMAT2 WEE1 DDX49 DTYMK MED30 POLR2L DONSON VPS25 FAU PRELID1 RPL11 XPO1 SS18L2 HAUS1 RPS16 RPL37 DDX55 CDK1 PSMA3 NARS1 RUVBL1 CDC16
CCT4 SF3A1 LSM2 SCAP PRPF19 TIMELESS MAK16 ATP6V1F TCP1 KIF11 RPL12 SF3B3 TOP2A CLNS1A XRCC6 TXNL4A WDR55 ATP6V0B MTREX WDR82 PSMD14 EIF2S1 PSMD7 CDC123 SUPT6H
WBP11 POLR1C WDR18 MASTL RAN UTP4 BUD23 CHAF1B UBL5 DDB1 BUD31 PSMB4 RPS29 SF3B5 NELFB SRSF2 NCAPG DPAGT1 SF3B4 ANAPC11 PSMB6 HNRNPK NEDD8 SNRPD1 SMU1
TUBB PSMD3 SNAPC1 SNRPD2 KPNB1 COPA YRDC RABGGTB PSMA5 GGPS1 RRM2 ALG2 NACA TBCB PCNA POLR2D RACK1 SARS1 RPL4 ZPR1 ESPL1 EIF2B3 MED11 AIRIM DDX10
ATP6V1B2 TINF2 TIMM10 SNRPE MTOR ALG11 PDCD2 RPS15A CNOT3 AURKB RPS3 SNRNP200 DTL TRMT112 DBR1 RPL18A RPL8 RPL3 GPN1 POLD3 SNRPB UBTF UTP15 EIF3A NOL9
RSL1D1 CDC27 SNRPG ATP6V0C RPL27 EIF3I SRSF7 NUP43 RPS12 LYRM4 RPS9 SOD1 POLR1A TUBGCP2 NIP7 ECD PSMB2 MMS22L CDC45 SPC24 NEDD1 PPWD1 GTPBP4 POLR2E POP5
NHLRC2 TSR1 SAP18 NCAPD3 POLR3B SNRPA1 GTF2B PHB2 POLR2I PPP1R12A DYNLRB1 DUT TRNT1 UBE2N NSF EIF3CL NCAPG2 RFC2 INTS11 EIF1AD PRIM1 TARS1 POLR3H TUT1 NOP2
CIAO3 RAE1 CWC22 LONP1 BIRC5 PELP1 RPS17 DHX8 ANKLE2 SNAPC5 POLR2F RNGTT TOMM22 PSMG4 SF3A3 DNAJC17 RPL24 CHMP4B CARS1 POLR2A ISCU RPL18 ELL PPP2R1A RRS1
CHAF1A LRR1 GTF3A RPL32 EP400 CHMP2A CDC23 CHEK1 DYNC1I2 RPL10A SAP30BP MTBP PSMA2 KIF18A CDIPT ECT2 COPB2 CDK7 NUS1 RACGAP1 EBNA1BP2 NCBP2 PSMD4 LTO1 NAT10
PSMB5 RRM1 PSMD6 MCM5 EIF4A3 TUBGCP5 SF3A2 GTF2A2 DDX54 SEC13 SAE1 NUP93 RPP21 RPL9 UBR4 MAD2L2 TAF1C CDC20 PUF60 CHD4 PABPN1 ARL2 CDK9 POLR3K YJU2
ATP6V1A RPS24 KRR1 NUP133 PPIL4 RPS6 PFDN2 METTL16 INTS3 NUF2 POLR2B NAA50 RPL14 SDE2 HSPA9 DHX33 COPS5 MED8 INTS9 LSM8 ZNHIT2 MED22 NUDT21 DCTN5 PAK1IP1
DYNC1H1 CRCP SKA3 CENPW PRMT5 RAD21 URB1 GINS1 SSU72 ERH PRPF38A MYC SNRNP25 GEMIN5 CTCF TRIAP1 CTNNBL1 PMPCA ALG1 RFC3 EIF5 PSMA7 DDX41 TRAPPC1 RPLP0
NOL10 CHMP6 GRB2 BRF2 COPS6 CPSF2 MED17 PRKRA POLR1B TBC1D3H MVK SRSF3 ARCN1 PWP2 SPOUT1 EXOSC8 SNAPC3 CLTC WDR5 SFPQ RNPC3 GEMIN6 PPP1R8 IMP3 XAB2
TRAPPC3 ORC6 EIF3D SUPT5H ALDOA SRSF1 RPS13 SACM1L PRPF4 RPS18 RRN3 TICRR SBNO1 CDC5L NDC80 POLE CDC7 CSE1L SHQ1 SMC2 PRPF31 RABGGTA ELP3 RPL19 RBM22
MCM7 RBM14 RPS14 DHX15 XRN2 POLD1 AARS1 USPL1 ICE2 DHDDS CCAR1 DMAP1 TUBG1 RBBP5 DAD1 CDCA8 WDR74 SNAPC2 POLR3F PSMC3 THAP1 QARS1 RPS28 GAPDH EIF3G
MIS18A WDR3 CRKL VMP1 KARS1 RSL24D1 ATP6V1G1 YKT6 PRC1 RNMT IMP4 RUVBL2 CFAP298 NOP9 HYOU1 NCBP1 TAF6 RNPS1 RPS19 ATP2A2 GUK1 PRMT1 SYS1 MSTO1 EIF2B2
SART3 PPA1 HSPA5 ELP5 EIF3E NLE1 PAM16 RPLP2 CTDP1 CIAO1 SRP54 POLR2C SNIP1 URM1 RPAIN CPSF4 EFTUD2 MRTO4 RPL35 SLU7 TONSL CCT2 RPS25 MED18 MED26
CENPN CENATAC PSMA4 WDR77 BUB1B GSPT1 HEATR1 NUP205 CSNK2B CCNH GINS3 SSRP1 VARS1 SRP72 ZNF830 PCF11 DDX56 TMED2 POLR2G POLE2 SCFD1 FCF1 USP36 NFS1 U2AF1
TXN OSGEP PSMC6 ACTR2 HNRNPC SF3B2 PDCD11 RPL23A PSMD1 UTP20 SNU13 CDT1 ILF3 SNRPB2 PSMB1 CMPK1 RCC1 RPL13 RBM25 OIP5 NMD3 SNW1 CPSF1 PPP2CA CMTR1
NOL6 MAGOH PRPF38B SUPT16H RPS15 TTI2 RTCB DDX47 SBDS NOP10 SMC3 SNRNP40 SEH1L GINS4 ACTR6 TRAPPC4 MED4 CCT5 CPSF3 PMF1 TRAPPC11 TTC27 TARDBP NRBP1 POP7
UBA2 RPL28 ACTL6A TOE1 TANGO6 BRD4 RPL36 SNRNP27 USP5 NOP16 MIS18BP1 WNK1 RPL7 RPL5 EXOSC4 PSMC5 ANAPC4 CTU2 RIC1 NIFK POLR1E PFDN1 MAT2A AFG3L2 ANAPC2
TRRAP KIF23 RBM28 RFC5 VHL UBE2M IARS1 TAF7 MFAP1 TMEM258 MDN1 NOC4L INCENP SEC61A1 NOP58 MARS1 U2AF2 GFER RPL27A DCTN6 GTF2E1 PGS1 EXOSC5 NOC3L SLC39A7
HSPE1 VPS13D CHCHD4 HNRNPM CCT8 LTV1 RPS3A EPRS1 DPH3 NOP56 PSMD12 CSTF1 PNN PES1 SMG1 WDR75 RPL31 SF3B1 PRPF3 PHAX AFG2B EXOSC6 RBM19 GEMIN4 RRP12
PRPF8 FXN TPX2 RPL37A SLC7A6OS RPA2 PKMYT1 TAMM41 TBL3 LSM3 POLR2K INTS4 GNL2 NAA15 EXOSC2 CDC6 FBL INTS5 CDC42 H3C15 HARS1 DDX51 RBBP6 NVL DDX18
METTL14 TUBGCP6 SRP14 RIOK1 RBM8A ARIH1 RPN2 CKAP5 MED7 ISY1 RPS8 CAPZB PSMB7 RPAP1 TNPO3 GTF3C6 RPL17 DDX42 RPS27A PFDN6 UFM1 FARSA LSM7 NAPA UTP3
SNRNP70 YARS2 COPS4 NUP85 UQCRH EMC1 COPS3 RPP40 RPF2 BORA ATP5F1B AFG2A NOB1 POLR1H NOP14 COPE HIRA SON ALG14 PMPCB PPP1R2 PSMD11 PSMD13 TOMM40 BOP1
SEM1 FBXO5 MBTPS1 TMED7 HAUS5 SNAPC4 IPO13 MCM6 ALYREF ZMAT5 TOP1 PPP4C ANAPC1 DHPS GPN3 PDAP1 RPA1 DARS1 NAPG POLA2 ELP6 NUP160 PLA2G10 WDR73 NCAPH2
CIAPIN1 CIAO2B EIF3M UFD1 HINFP TAF5 MNAT1 EWSR1 SRRM1 BRIX1 ZNF207 TPI1 TMA16 PPP1R10 BMS1 BYSL ACIN1 CUL1 SRCAP TPR EIF3H HNRNPH1 NUBP2 PRPF40A CHORDC1
NDOR1 RPL7A MCM4 HNRNPU SETD1A TTI1 TAF8 CLP1 RGP1 EIF4A1 AQR SNRNP35 CDCA5 YEATS4 KAT8 SRP19 PAXBP1 NFYC HAUS4 ABCE1 METTL3 NCAPD2 PPAN RPSA EXOSC7
PCBP1 PREB THOC7 FOXD4 SPC25 PGAM1 TTF2 CDC37 INTS1 NUP88 SRP9 TUBGCP3 RPS2 GOSR2 MVD HMGCS1 POLR2H CNIH4 LETM1 SRBD1 RPL15 SMC4 AHCTF1 IK NUDC
SART1 SGO1 PFDN5 EEF1A1 RBM17 PLRG1 MRGBP KIF18B MED6 YBX1 ANAPC5 U2SURP UBA3 SMARCB1 ELP1 COPZ1 KCMF1 RPP14 TRAPPC8 RPN1 RTF1 EIF4B GET3 AQP7 DDX23
CCNA2 CCNK RMP64 ARGLU1 UPF1 PRPF6 UBA5 HDAC3 UBE2L3 SYMPK GPN2 PCID2 HAUS6 PFN1 ACTR1A DDX11 DDX24 NSMCE3 RBM39 ELOB KTI12 BANF1 ATP5F1D OSTC CENPK
CHMP3 BCL2L1 RBBP8 DCLRE1B ST20-MTHFS VPS51 LSG1 NSA2 SRP68 XRN1 HSPD1 ZNF492 PSMC1 RPAP2 WDR7 DNAJC9 HNRNPL PHB1 POLR3C TBCC VPS18 RCL1 GTF2E2 EXOSC10 UPF2
KDSR COPG1 COPS8 NPLOC4 VMA22 NDUFAB1 MCL1 ESF1 NAE1 IPO11 WDR12 ALG8 EIF3B LSM6 RAB6A DNAAF10 DCTN2 PRELID3B THOC1 CDK11A TLN1 RPL38 GTF2H4 PPP1R7 GET1
SPCS3 HYPK ARPC3 SRSF11 EAF1 NRF1 EMC3 RPL34 NSMCE1 DDOST ACTB ERCC2 ARPC4 TOMM20 GNB1L MLST8 PPP2R3C CDAN1 SKP1 FNTB FERMT2 GRPEL1 HAUS3 RPTOR SRSF10
PGD GPR61 INTS6 GMPPB WDHD1 TRAIP RPS5 NBAS EEF2KMT TOPBP1 VPS4A RPF1 TBCD ZFP69B RPS23 NUP62 OR4F4 IPO7 LARS1 FGFR1 RELA SIN3A CCT6A STX18 TBCA
NOP53 TICAM2 WDR83 KRI1 GOLGA6A TOP3A RANGAP1 NUP54 PNKP ELAC2 NUP107 RNF8 RNF4 RPS27 ROMO1 PI4KA EMC7 BRAT1 CENPT MCM2 RPL26 NUP58 PPRC1 MRPL21 AURKA
C19orf25 RPA3 NUCLEOLIN CTDNEP1 ORC5 VIRMA MCM3 RPLP1 COG3 JUN TRAF2 UTP18 STX5 IARS2 GGTLC2 PWP1 TSEN54 RMI1 GPS1 NAA20 STRAP CEP43 SEC61G PDE4DIP POLR3D
HJURP RBBP4 GLE1 MED28 AP2S1 YAE1 COG2 TTK ZCRB1 NELFA NAA25 EIF4E PIK3C3 ATP1A1 TTC1 PSMC2 PFDN4 CCDC59 ITGAV PKM SUGP1 KCTD10 AGAP6 VPS41 GTF2A1
MIS12 KDM8 GNL3 PAF1 RBM42 POLR3E TIMM44 CDC26 DDX6 NOL12 CENPP TGS1 BRCA1 ATP5MF NUTF2 RRP7A BANP KATNB1 EIF6 SNF8 VMA12 NHP2 PNPT1 INTS8 ARFRP1
PDCD6 POLD2 ARMC7 CTPS1 AKIRIN2 URI1 CCND1 FMC1-LUC7L2 PSMG3 AK6 SMNDC1 DOHH RPL6 GBF1 ARMC5 CHMP1A SUPV3L1 DIDO1 TPRKB TERF2 RPL41 MTPAP SDHD ANKRD20A2P NXF1
BRD2 GEMIN7 HARS2 COX7C DNAJC8 DNM1L GARS1 DOLK HSD11B1L SNRPD3 VRK1 ANAPC13 RRP1 SENP6 ESS2 DYNLL1 UBC CFAP20 DNTTIP2 POP1 RBMXL1 CNN2 MEPCE RPRD1B EIF4G2
UBA52 SFSWAP DIS3 SRRM2 PCBP2 VPS33A RUMY2 EXOSC9 DSN1 WDR1 LENG8 PYM1 RPE KANSL3 ILF2 ALG1L1P SARNP CSNK1A1 XPO5 DICER1 INTS14 PTPN1 IFITM3 INTS13 WDR46
INS CRIPTO ATF4 TBCE MMS19 TBC1D3B ATR PSMG2 EPN3 FIP1L1 BBLN PELO PYROXD1 RTRAF JAZF1 TRAPPC5 UTP23 RPP25L ADAR UBE2S YJU2B NUBP1 CCDC174 SRF NOM1
WTAP SURF6 DNM2 MRPL27 MPHOSPH10 MCMBP MARS2 LSM5 EEF1B2 NFRKB SMG6 GTF2H2C GJA3 PSMD2 RFT1 OTOP1 MRE11 EEF1G HS6ST1 PTPMT1 PTPN11 ZW10 URB2 HEMK2 PLK4
CFLAR CPSF6 AAMP TUBA1B TSEN34 WDR25 ZNF236 CTR9 C9orf78 FNBP4 NUP98 PPP1R11 AGAP5 CENPE RBX1 ACTR8 DNM1 EIF3F DDX59 NRDE2 PPP1CA WWTR1 GTF3C5 PAPSS1 CHLSN
ANKRD49 INTS7 SYF2 THG1L PDCD6IP TUBGCP4 PPIE KIF15 PRKRIP1 NOTCH2NLA ALX3 ALG5 PDPK1 TBP CACTIN BARD1 TARS2 TOR2A RAD51 EIF5A KDM2A DR1 TMEM82 CEPT1 HLA-C
RNF31 ORC3 SMG5 ZNRD2 WARS1 DDX27 MRPL12 HAUS8 PRRC2A EFL1 FAM133B RARS1 MRPL10 ZBTB35 ARF4 CSTF3 GRWD1 ZNG1C CINP SPAG5 ZC3H8 SNRPC UNC45A H3-3A CRNKL1
POLR1F ACSL3 MRPS21 NKAPD1 KAT5 KRABD5 ATP6V1H KIN RRP15 RGPD6 BCAR1 ADSL SPDL1 GTF3C4 RPP30 NGDN NCKAP1 LIMS1 MRPL38 SNUPN DNLZ YPEL5 CEP131 COASY MRPL18
ZNF629 HMGCR TUBB8 DENR DCTN4 KANSL1 GCN1 CEBPZ DHX16 MRPL14 CHUK UTP25 ARPC2 SRSF6 RMI2 NCAPH GTF3C1 BRD8 STRN TIPIN SDAD1 RBM48 ELOA3BP COG1 KRTAP5-7
MRPL33 TAF2 PTTG1 CHMP5 POTEG MEN1 H3C13 EIF4G1 KIFC1 HSPE1-MOB4 RICTOR ELP2 KLC2 CENPA TMEM184A PSMC4 SLC35B1 KIF20A EXOC7 UFL1 DPM2 TPT1 EIF2B1 THOC3 CNOT1
CUL2 TM7SF2 RNF41 ZNG1B GTF2H1 BCLAF1 BRF1 LRRC37A3 COPS2 STK11 MYO9A PTPN23 PIGH ASH2L OR5K2 UBE2C UBE2I CDC40 ZNF442 HAMP RPS19BP1 RNF40 TFDP1 SF3B6 SMN2
PDCD5 CENPH POT1 ANLN MOCS3 ATP5F1E CSDE1 RTF2 MYBBP1A PRODH2 BCAS2 NDC1 PPP1CB RPAP3 ANAPC10 ZC3H18 HSCB FBLIM1 PRDM10 SEC63 VPS29 SLC35B2 ARID2 TXNL4B LMNB1
ZBTB11 INTS12 PABPC1 SUGT1 KMT2D YY1 MAD2L1BP LINC03124 SLC13A2 KIF2C GALP MRPS23 FAM25G ORC1 ELOC EIF2S2 KRTAP4-2 SPCS2 CERS4 ZBTB7A RTTN 729574 MRPL49 UFSP2 LRRC37B
RPS7 RAB18 TRIO VPS28 H3-3B SSB NUP153 EARS2 SKIC8 OLFML3 ZNHIT3 MRPS6 KRT6A CDC73 ANKS6 SUMO2 NUP214 RASL10A EXOC1 SASS6 THOC5 NUCB1 LAMTOR2 TIMM29 NPIPA1
TELO2 UNC50 RPL36AL AASDHPPT PAXIP1 AP2M1 SMC6 CCNB1 RAC1 GTF2H2 TACC3 TSFM EXOC3 SLBP FRG2 CCDC86 H2BC18 SEC61B PC CHD1 DDX21 WDR36 SKP2 GMNN GTF3C2
INTS2 ACTR5 OVGP1 VARS2 SP5 ZNF407 ACTR3 BAP1 LSM4 CORO6 IPO9 LSM12 NOC2L OR2M3 YPEL1 ESPN TAF6L IFITM2 TEX101 PALM WDR70 FAF2 FAM32A H2AC12 TWNK
TTC4 TSEN2 H2BC11 SPATA31A6 PTK2 BUD13 GTF3C3 MED19 MRPL41 GTF2F2 SPTAN1 TMEM165 RER1 NASP IDI2 SPRING1 DNAJA3 NCDN TAF1D TIMM13 H2AC20 HSP90B1 MGAT1 SCD PHF12
RNF20 B3GALT6 PPP1R15B EXOSC1 RITA1 RAD51D ILK PSMD8 GTF2H3 SUCO ZNF253 MED27 IFNLR1 WBP4 WDR33 ZNF559 ACOT12 ATRIP JPH4 EIF2B5 RRP9 DMRTA2 H2BC6 E4F1 BICDL2
RPL22L1 SNX22 TENT4A TFIP11 MOK COG6 NFKBIE RRP36 ATP6V1C1 BET1L FEM1A USP39 RIOK2 TAF1B SDHAF2 DAP3 AHCY SOCS3 EFR3A HOXD13 CENPS SARS2 LIN52 VEZT SMC5
MED21 HGS AATF TM9SF2 ADAT2 NOLC1 FAM89B ZNF317 NBPF11 EIF1 OR4F21 NDUFS5 SEC62 GMPS GOLGA8K ALG6 CCDC144NL MRPL28 OR2A4 ARHGAP9 LIN54 UBE2D3 CMKLR1 TMED8 TUBA1A
NFYB TIMM9 ZNHIT6 VPS54 CDK6 TP53RK STARD7 MRPL45 PSD4 COG4 TMEM240 MST1 TSG101 ASPM SPDYE1 ATP6V1D FGF10 UTP6 MRPL34 CHMP7 ATP13A1 GAR1 UTP11 CEP192 VCL
SLC25A48 IKBKB ING3 KHSRP TEX10 DRG1 KLF7 TFB2M IGSF3 ENO1 USP7 PTPA IFT70A POMP TWF1 RANBP2 ITGB5 SLC25A10 ACLY SAP130 TMEM127 ITGB3 OXSM PRAMEF17 SOD2
REV3L FDXR CCT7 OR1D2 NPAT C5orf63 ITGB7 ZFC3H1 MRPS9 MRPS12 PPIL1 LPA EIF3L DRG2 KMT5A MYCBP RBAK-RBAKDN KRT10 PTDSS1 TIMM23 DRAP1 CAMLG RPS10 MRPL43 ORC4
PI4KB SCPEP1 PRODH SEC16A TRMT5 RPL7L1 TBC1D28 MSL1 H2BC14 TEPSIN CXXC1 LRRC15 MKRN1 BRCA2 UBIAD1 LCE1C VTI1B NR2C2AP STON1-GTF2A1L METAP2 DBF4 RSRC2 KIF14 NOL11 TAF1A
OR1J4 ADRM1 MRPL4 FAM86B1 NSUN4 CAPS YTHDC1 MYO15A TAF10 MACIR PRKCSH KANSL2 TNXB H2AX MRPS5 SUDS3 DPY30 CWF19L2 NDUFAF8 MTRNR2L8 NUP35 EXOSC3 AARS2 MAD2L1 EIF2B4
THAP12 PTCD3 OR1J1 WDR38 ISG20L2 ANAPC15 CADM4 PPP6C NOL8 VPS72 EXT1 SACS SOX10 FUT6 CNOT2 GATAD2A TOM1 C19orf53 CACNB3 MTRNR2L1 ARHGAP11B GABPB1 CLDN6 GSDMA BDP1
ZNG1E ZRANB2 WSCD2 SUPT3H USP19 DDX20 KMT2B AXL SDF2L1 PGBD2 BTAF1 SPTSSA MRPS7 LAMTOR4 TCERG1 USP37 PNISR GLMN USP8 COX5B RPS21 CENPC ENPP7 MRPL55 TXNDC17
H2AC6

Cells: KNS-60 (Glioma Cell Line)
Setup: Timecourse, 21 Days
Phenotype: cell proliferation
